Organism: Homo sapiens
Source: CM4AI KOLF21J CRISPRi Gene Perturbation Atlas, Harmonizome

Up-regulated genes (246):
ABCD2, ABCG5, ACKR5, ACTR3C, ADAMTS9, ADGRG3, ADH1A, ADRB1, AGPS, AHSG, ALKBH1, ANGPTL3, AQP4, ARX, ASTL, B3GALT2, B3GNT8, BARX2, BCL2L15, BHLHE40, BIVM, BRDT, BRICD5, C10orf88, C11orf87,
C1QTNF9, C20orf144, C2CD4D, C5AR2, C5orf24, CA6, CALML5, CAP1, CCDC13, CCL25, CCN5, CCP110, CD274, CD37, CD48, CDC6, CDKN2B, CELF4, CFAP299, CFAP65, CFI, CLCNKA, CLDN12, CLSTN3, CNIH1,
CNTN6, COL12A1, COLEC10, COX7A1, COX8C, CSAG1, CYP2C19, DDN, DET1, DMTN, EFCAB9, EFTUD2, EIF1AD, EIF2S3B, EMCN, EPDR1, F13B, FAIM, FAM151A, FAM178B, FHIP1A, FOSB, FOXO3, FOXP3, FRMPD2,
GAREM1, GCKR, GCSAM, GFI1B, GGN, GH1, GJB5, GLRX, GNAZ, GOLGA8N, GPR35, GPR6, GPR85, GRIN1, GSTM5, GSTT4, GZMM, H1-8, H3C13, HCRT, HES4, HHIPL2, HMGCS2, HORMAD1, HSF1,
HSPB2, HTD2, HTR3E, HTR4, ICOS, IL1R1, IL32, IRF8, ISM2, ITIH3, ITLN1, JHY, KCNC2, KCNJ1, KCNQ3, KIF12, KIF4B, KLRF1, LASP1NB, LGALS14, LGALSL, LHFPL7, LIF, LINC02798, LMOD2,
LOC114841035, LRRC32, LRRC73, LRRK2, LTF, LYZ, MEIKIN, MFSD6L, MGAM, MGAT4B, MISP3, MMEL1, MPO, MS4A12, MTSS1, MUSTN1, MX2, MYO16, MYO1H, NANOS3, NOD2, NTRK2, NUPR1, OGFRL1, OIT3,
OR5V1, ORC2, OSGIN1, OVOL3, PAG1, PGA3, PGC, PI4KA, PKDREJ, PLEKHM2, PNPLA1, PPFIA2, PRRT1B, PRRT4, PRSS22, PRXL2B, PSMA8, PTCRA, PTGER2, PTGIS, PTP4A1, PUS7, PYGO1, QPCT, RAB36,
RFPL2, RGPD1, RGS8, RGSL1, RHEX, ROBO4, ROPN1, RTP3, RWDD1, SAMD11, SAMD12, SCGN, SERPINA9, SERPINB8, SFMBT1, SHCBP1L, SHISA2, SHISA8, SLC10A5, SLC22A24, SLC25A45, SLC45A2, SLC6A3, SLCO2B1, SMARCD3,
SMCO3, SMIM22, SMIM31, SMYD1, SPAM1, SPINK4, SRARP, SRL, SULT1C3, SULT2B1, SUN3, TBPL2, TGM7, TMA7B, TMEFF1, TMEM192, TMEM236, TNFRSF9, TRHDE, TRIAP1, TRIM15, TRIM27, TRPC7, TSPAN16, TSPAN19,
TSPAN32, TSPAN8, TTLL6, TTLL8, TUBA3D, UGT1A8, UGT2B7, USP45, UTS2R, WBP2, WDR93, WNT7B, ZEB2, ZFP92, ZGPAT, ZIC4, ZNF501, ZNF593OS, ZNF705D, ZSCAN4, ZSCAN5B

Silenced gene: RSPO4
